Organism: Homo sapiens
Source: Enrichr library LINCS L1000 Chem Pert
Set type: genes differentially expressed after treatment with a drug or compound
Resource: https://clue.io/

Up-regulated or higher (89):
- ATP2B2 (ATPase plasma membrane Ca2+ transporting 2)
- RASGRF1 (Ras protein specific guanine nucleotide releasing factor 1)
- CDC25B (cell division cycle 25B)
- CDH2 (cadherin 2)
- ADCYAP1 (adenylate cyclase activating polypeptide 1)
- TIPARP (TCDD inducible poly(ADP-ribose) polymerase)
- ATP8A1 (ATPase phospholipid transporting 8A1)
- AMPD2 (adenosine monophosphate deaminase 2)
- CUL5 (cullin 5)
- ELAVL4 (ELAV like RNA binding protein 4)
- ABI2 (abl interactor 2)
- ABCD3 (ATP binding cassette subfamily D member 3)
- ARFIP1 (ARF interacting protein 1)
- APOBEC3A (apolipoprotein B mRNA editing enzyme catalytic subunit 3A)
- C5 (complement C5)
- PAGR1 (PAXIP1 associated glutamate rich protein 1)
- ZC3H7B (zinc finger CCCH-type containing 7B)
- KSR1 (kinase suppressor of ras 1)
- CCDC144A (coiled-coil domain containing 144A)
- SORBS3 (sorbin and SH3 domain containing 3)
- EHD2 (EH domain containing 2)
- JUN (Jun proto-oncogene, AP-1 transcription factor subunit)
- ADRA2B (adrenoceptor alpha 2B)
- ATP6V1F (ATPase H+ transporting V1 subunit F)
- FOSL1 (FOS like 1, AP-1 transcription factor subunit)
- C11orf71 (chromosome 11 open reading frame 71)
- ADAMTS12 (ADAM metallopeptidase with thrombospondin type 1 motif 12)
- BLVRA (biliverdin reductase A)
- HOXA11 (homeobox A11)
- ATF5 (activating transcription factor 5)
- EDA (ectodysplasin A)
- DPH2 (diphthamide biosynthesis 2)
- CACNG5 (calcium voltage-gated channel auxiliary subunit gamma 5)
- ALDH18A1 (aldehyde dehydrogenase 18 family member A1)
- ADAP1 (ArfGAP with dual PH domains 1)
- ATP5PF (ATP synthase peripheral stalk subunit F6)
- CLDN18 (claudin 18)
- CCKBR (cholecystokinin B receptor)
- NOL3 (nucleolar protein 3)
- CHCHD7 (coiled-coil-helix-coiled-coil-helix domain containing 7)
- AURKA (aurora kinase A)
- BTF3P11 (basic transcription factor 3 pseudogene 11)
- ITPR1 (inositol 1,4,5-trisphosphate receptor type 1)
- CCL18 (C-C motif chemokine ligand 18)
- ZNF451 (zinc finger protein 451)
- CARTPT (CART prepropeptide)
- NPHP4 (nephrocystin 4)
- PRCP (prolylcarboxypeptidase)
- APOBEC3B (apolipoprotein B mRNA editing enzyme catalytic subunit 3B)
- USP14 (ubiquitin specific peptidase 14)
- CYP1A2 (cytochrome P450 family 1 subfamily A member 2)
- CFH (complement factor H)
- HNRNPA3 (heterogeneous nuclear ribonucleoprotein A3)
- ARPC2 (actin related protein 2/3 complex subunit 2)
- CCHCR1 (coiled-coil alpha-helical rod protein 1)
- ASB4 (ankyrin repeat and SOCS box containing 4)
- ABCB6 (ATP binding cassette subfamily B member 6 (LAN blood group))
- ANP32A (acidic nuclear phosphoprotein 32 family member A)
- PIGV (phosphatidylinositol glycan anchor biosynthesis class V)
- GTF2H3 (general transcription factor IIH subunit 3)
- APEH (acylaminoacyl-peptide hydrolase)
- ADH5 (alcohol dehydrogenase 5 (class III), chi polypeptide)
- B9D2 (B9 domain containing 2)
- DENR (density regulated re-initiation and release factor)
- ADCY9 (adenylate cyclase 9)
- IL21R (interleukin 21 receptor)
- SMYD3 (SET and MYND domain containing 3)
- KRTAP9-9 (keratin associated protein 9-9)
- ASCL3 (achaete-scute family bHLH transcription factor 3)
- ALDOB (aldolase, fructose-bisphosphate B)
- EI24 (EI24 autophagy associated transmembrane protein)
- APOE (apolipoprotein E)
- EPHB2 (EPH receptor B2)
- TCTA (T cell leukemia translocation altered)
- ING1 (inhibitor of growth family member 1)
- TRIM13 (tripartite motif containing 13)
- AHNAK (AHNAK nucleoprotein)
- MAST2 (microtubule associated serine/threonine kinase 2)
- BBS4 (Bardet-Biedl syndrome 4)
- ARID5B (AT-rich interaction domain 5B)
- GTF2H2B (general transcription factor IIH subunit 2B (pseudogene))
- BTBD2 (BTB domain containing 2)
- ATP6V0E1 (ATPase H+ transporting V0 subunit e1)
- APIP (APAF1 interacting protein)
- CRHR2 (corticotropin releasing hormone receptor 2)
- GSDME (gasdermin E)
- AMPD1 (adenosine monophosphate deaminase 1)
- PLS1 (plastin 1)
- INF2 (inverted formin 2)

Down-regulated or lower (125):
ACOT13 ADGRE3 AKT1 AKTIP ALOX12 ALOX12B ANKHD1 ANKLE2 ANO1 ANO2 AP4S1 APAF1 APOBEC3G AQP1 ARHGAP26 ARHGAP35 ARL1 ASAH1 ATP2C1 ATP6V1D BICD2 BRD3OS BSPRY BTD C6orf62
CAD CALU CALY CAPZB CARD8 CARMIL1 CDC16 CDHR1 CDKN2D CIAO3 CILP CLINT1 CMAS CNGB3 COX5B COX7C CPA2 CRB1 CTTN CYLD CYP2D6 DAXX DCAKD DDX27 DEGS1
DUSP3 DYRK1B DYRK2 EED EIF4EBP1 EPRS1 ERLIN1 FDFT1 FERMT2 FOLH1 FPR2 FTSJ1 FUBP1 GABRG2 GAP43 GAPDH GFI1B GJA5 GNPDA1 GOLGA2 GPX7 GRK6 GRM1 HDC HHLA1
HK1 IGF1R IL6ST IPO9 KAT8 KCNA6 KCNS3 KIF14 LAGE3 LAMB4 LSM14A LSR MACROH2A2 MAP2K4 MYL9 NOP14-AS1 NPC1 NPR2 NR3C1 NR4A3 NTRK2 OXCT1 PAFAH1B3 PEA15 PIGH
PODNL1 PPWD1 PROS1 PSME2 PVALB RAC2 RFX5 RHOV SERPINA6 SH3BP5 SMC4 SND1-IT1 SNHG20 STAT5B SYNRG TGFB2 TGFBR2 TM2D3 TNIP1 TRAM2 TSPAN4 XBP1 XPNPEP2 ZC2HC1C ZNF512B

Set: CPC015 A549 24H-alclometazone dipropionate-10.0
